CRCGN008_HEPG2_24H:F17
Homo sapiens, Harmonizome dataset Carcinogenome Chemical Perturbation Carcinogenicity Signatures

dehydroisoandosterone 2.5 um perturbation at 24 h in HEPG2 (Carcinogenome)

Set type: small molecule perturbation
Association: gene-small molecule perturbation associations by differential expression of gene following small molecule perturbation
Measurement: gene expression by L1000 assay

Increased expression (143):
CEBPZ, SLC27A3, NPDC1, H2BC21, NMU, ARL4C, TBC1D31, HTRA1, BPHL, TESK1, SHB, CCNA1, FOXO4, EGF, ZNF274, IL1B, TARBP1, PLA2G4A, RRS1, LOC122526780, MCM3, ZFP36, XPNPEP1, CDCA4, PHKA1,
LPAR2, AXIN1, CLSTN3, PPP1R13B, TRAP1, PHKG2, SEC14L4, ADGRD2, CDKN2C, PLEKHA1, CORO1A, SLC49A3, TCF15, ZNF646, PTK2, RGPD1, ROBO3, CNPY4, SSBP2, ZNG1A, ACAD10, CYP11B2, RCE1, KIAA0319, SOCS2,
EML3, SETD1A, KIFBP, CATSPERH, ELAVL3, TRIM13, WDCP, BBC3, RNF167, H2BC3, ECHDC2, ATP11B, DCUN1D4, CELF3, DNMT1, GFOD1, FBXL6, AGAP4, SHARPIN, CLDN6, PCDHA10, ST20-MTHFS, DNMT3A, C2CD3, FAM110D,
FABP2, SLC35A1, WDR7, PPM1G, OR7C1, CCDC69, ARID4B, ZNF302, ZNF227, ZC3H4, ENTPD2, MYH9, RASGRP1, CIAO3, MUTYH, RGCC, FLNA, VPS37C, PKN1, PLN, RFNG, KLK1, TNF, TRAF5, HERC2,
EMSY, TRIM11, RSF1, DENND2D, RPS6KA1, NT5DC2, MYOG, CDKN2B, ZNF787, NSDHL, QPCT, IGFALS, PPIP5K1, LRRC8B, INHA, SFRP5, PRKCQ, TRPV6, UNC13A, JUN, EMC10, RAC2, HMX1, MAPKBP1, RBM41,
ADGRG1, RGS19, FAIM, CD1E, S100A14, STX1A, CACNA2D1, CYP2A13, LTB, IQCC, ATAD2, ZNF362, TOPBP1, RIN1, ZNF711, ANTKMT, H2AC25, MAPK8IP2

Decreased expression (91):
- CD320 (CD320 molecule)
- DERA (deoxyribose-phosphate aldolase)
- ICAM3 (intercellular adhesion molecule 3)
- LAP3 (leucine aminopeptidase 3)
- TIMM9 (translocase of inner mitochondrial membrane 9)
- PLEKHJ1 (pleckstrin homology domain containing J1)
- TLCD3A (TLC domain containing 3A)
- PCNA (proliferating cell nuclear antigen)
- HERPUD1 (homocysteine inducible ER protein with ubiquitin like domain 1)
- HLA-DMA (major histocompatibility complex, class II, DM alpha)
- FGFR4 (fibroblast growth factor receptor 4)
- CAB39 (calcium binding protein 39)
- ZNF586 (zinc finger protein 586)
- PIK3R4 (phosphoinositide-3-kinase regulatory subunit 4)
- PRPF4 (pre-mRNA splicing tri-snRNP complex factor PRPF4)
- ERO1A (endoplasmic reticulum oxidoreductase 1 alpha)
- LOC124907782 (dual specificity protein phosphatase 22)
- FBXO7 (F-box protein 7)
- HEATR1 (HEAT repeat containing 1)
- TCTN1 (tectonic family member 1)
- DNTTIP2 (deoxynucleotidyltransferase terminal interacting protein 2)
- PSMD2 (proteasome 26S subunit ubiquitin receptor, non-ATPase 2)
- RPL26L1 (ribosomal protein L26 like 1)
- LSM5 (LSM5 homolog, U6 small nuclear RNA and mRNA degradation associated)
- LYRM1 (LYR motif containing 1)
- RALA (RAS like proto-oncogene A)
- EXOSC10 (exosome component 10)
- TRIM25 (tripartite motif containing 25)
- CHRM4 (cholinergic receptor muscarinic 4)
- CSTF3 (cleavage stimulation factor subunit 3)
- MED16 (mediator complex subunit 16)
- SIL1 (SIL1 nucleotide exchange factor)
- MRPS16 (mitochondrial ribosomal protein S16)
- RCN3 (reticulocalbin 3)
- UBFD1 (ubiquitin family domain containing 1)
- RIOX2 (ribosomal oxygenase 2)
- GTF2A2 (general transcription factor IIA subunit 2)
- HDAC2 (histone deacetylase 2)
- ARFIP2 (ARF interacting protein 2)
- TSKU (tsukushi, small leucine rich proteoglycan)
- GRWD1 (glutamate rich WD repeat containing 1)
- CHPF2 (chondroitin polymerizing factor 2)
- CCDC90B (coiled-coil domain containing 90B)
- FAM174C (family with sequence similarity 174 member C)
- AARSD1 (alanyl-tRNA synthetase domain containing 1)
- CCT6B (chaperonin containing TCP1 subunit 6B)
- COG7 (component of oligomeric golgi complex 7)
- IFIT2 (interferon induced protein with tetratricopeptide repeats 2)
- PCDH17 (protocadherin 17)
- DCTN5 (dynactin subunit 5)
- FCGRT (Fc gamma receptor and transporter)
- MRPL11 (mitochondrial ribosomal protein L11)
- ZMAT4 (zinc finger matrin-type 4)
- PPP1R8 (protein phosphatase 1 regulatory subunit 8)
- GTF2H5 (general transcription factor IIH subunit 5)
- STAMBP (STAM binding protein)
- KANSL3 (KAT8 regulatory NSL complex subunit 3)
- RELA (RELA proto-oncogene, NF-kB subunit)
- PCDHB13 (protocadherin beta 13)
- SLC67A1 (solute carrier family 67 member 1)
- BUD31 (BUD31 spliceosome associated protein)
- HLA-DRB4 (major histocompatibility complex, class II, DR beta 4)
- SMARCE1 (SWI/SNF related BAF chromatin remodeling complex subunit E1)
- POLR2H (RNA polymerase II, I and III subunit H)
- PSMG1 (proteasome assembly chaperone 1)
- PRRC1 (proline rich coiled-coil 1)
- BAG2 (BAG cochaperone 2)
- ILK (integrin linked kinase)
- SEC61B (SEC61 translocon subunit beta)
- SYNGAP1 (synaptic Ras GTPase activating protein 1)
- STX18 (syntaxin 18)
- TNFRSF8 (TNF receptor superfamily member 8)
- PSMA4 (proteasome 20S subunit alpha 4)
- NLRP2B (NLR family pyrin domain containing 2B)
- PAX1 (paired box 1)
- RPS26 (ribosomal protein S26)
- PSMA2 (proteasome 20S subunit alpha 2)
- ADAMTS2 (ADAM metallopeptidase with thrombospondin type 1 motif 2)
- ST8SIA4 (ST8 alpha-N-acetyl-neuraminide alpha-2,8-sialyltransferase 4)
- LY86 (lymphocyte antigen 86)
- DDB2 (damage specific DNA binding protein 2)
- PPP1R2 (protein phosphatase 1 regulatory inhibitor subunit 2)
- ZNF136 (zinc finger protein 136)
- PSMB3 (proteasome 20S subunit beta 3)
- TNNC1 (troponin C1, slow skeletal and cardiac type)
- ABCB6 (ATP binding cassette subfamily B member 6 (LAN blood group))
- ATP6V1G1 (ATPase H+ transporting V1 subunit G1)
- LAGE3 (L antigen family member 3)
- TTLL1 (TTL family tubulin polyglutamylase complex subunit L1)
- LRRC61 (leucine rich repeat containing 61)
- ZDHHC24 (zDHHC palmitoyltransferase 24)
